Organism: Homo sapiens
Source: Harmonizome dataset Carcinogenome Chemical Perturbation Carcinogenicity Signatures
Set type: small molecule perturbation
Association: gene-small molecule perturbation associations by differential expression of gene following small molecule perturbation
Measurement: gene expression by L1000 assay

Increased expression (705):
RELB KLHL21 SBNO1 IGHMBP2 PSTPIP1 AGO4 AXIN1 HAVCR1 ELSPBP1 SOX30 MCF2 TCP11L1 FOXD2 WIF1 ARHGAP11A KCTD11 VGLL4 EDDM3B TFAP2B CER1 MAP3K1 PITX2 SLC37A4 RPAIN CEP97
DEFB126 FBXO11 PPARG NEIL3 P2RY1 SKA1 LCT PRDM5 HOXB9 LGALS14 GOLGA6B GUCY2C ADO DGKG VPS50 MYLK3 GATA2 RBL1 MAPKAPK5 QSER1 ADPRM IKZF3 MCF2L2 SLC25A14 NME8
KDM4D SUV39H1 CPT1A LFNG SPC25 RUNX2 CTC1 ATXN7L1 DNMBP BRAF HTR1F C6orf89 FADD SYN1 PSMC3IP PHF14 ITGA5 DNASE2B CRISP1 HAPSTR1 MAGEA11 ADAM7 PIK3CG FRK SUV39H2
OCRL EIF5A2 PHOX2A RNF14 FAM13C ACE2 FBXO24 GUF1 CCT6B AGL S100G SSTR1 SLC9A3 PPP3R1 LCOR OLAH HNF4G CNTN6 GAN ADAM30 TESMIN USP7 SSX3 SLC25A31 EPHB2
ABCB1 MAMLD1 HKDC1 CLCN5 IL5 MELTF SPATA31A3 MAGEB4 GFI1 COMP OSGIN2 KAT7 CCIN GNB1 EP300 ABCA3 ALOX15 CTAGE1 TMEM209 CDC25C KCNH4 ZNF227 CCDC92 SLCO5A1 SSX4B
PPEF2 CHEK1 CORO7-PAM16 ACOXL NSUN7 MTRF1L OPRM1 CPAP PXDNL SLITRK3 PALS2 ASCL2 THAP9 DIAPH2 PFKFB4 RNF32 HRH4 SSX1 CDC6 NUDT11 KLF8 PPP1R3A KCNV2 FGF8 MAGEB3
CTPS2 SPINT4 UNC119B WDHD1 SCML2 GPR85 KCNA3 CDH8 ZBTB39 EVC KIF4A LPAR4 BIRC3 MIMS2 HSD3B2 PARP8 UNC5C GPR22 UTY SPO11 ZNF157 SMR3B ANKRD7 TMOD2 GCM2
EDDM3A USH1C RNFT2 RAD54B SYNPO2L VCPIP1 LRIG3 UVRAG PRR16 ZBTB6 LOC124907012 FBXO22 IFNA1 LOC124907090 CNPY3 L1TD1 CFAP68 PPARGC1B OR7A17 SCN11A ATXN3L GALR2 DMRT1 PHEX HDGFL3
INSL3 PPIAL4H SYTL3 REPS2 KNL1 RAVER2 KCNJ13 PPP4R4 RORB GABRA2 BBS7 APBB1IP TXK MTHFD2L ZNF674 POLR1F TWSG1 ZNF234 GPALPP1 PARP11 CRHR2 CXCR2 CYLC2 CDH20 NPY2R
CDX2 TBR1 CIAO3 CDC14A CD3E TRPC7 GPER1 PEX12 OFD1 SLC1A4 ZMYM1 EPHA4 VCX3A TRPC3 THAP1 EXTL1 RAPGEF1 DPY19L1 NOL9 TLE3 ZBTB33 MYO19 CBL CASP2 VHL
MYL7 STIMATE HOXA2 CCN6 CHRNB4 RAD21L1 ABHD4 ROS1 KCNV1 ZNF226 AGBL3 TMLHE HOXC13 AGO2 HCN4 SLC35F5 IFT74 NLGN1 FABP6 LOC100996750 ZNF45 MKLN1 MAGEB1 CD40LG CCN3
ZNF592 H2AJ SSX5 BRCA2 AIFM1 CCL1 ZNF267 USH2A TSBP1 CACNB2 PLCB3 P2RY10 DPPA4 ADGRE5 EMSY HHLA2 ADAMTS20 ANXA13 AGR2 CHRM3 BRINP3 CNTN5 CHRNB3 POU3F4 PURG
MORC1 KIF17 LRCH1 OR2B2 HAUS6 NAA11 LRRC19 SAGE1 HTR2A RFX3 TAS2R8 FAM135A PPFIA1 GPATCH2L SLC25A40 RBMY1J KRT38 PRAF2 PTPN20 KCNK13 ZIC4 FGF12 IRAK4 EBF2 TREX2
MTMR7 CAMK4 APOBEC3F PHF24 HOXD9 OPN1SW LINS1 TERF2 TEX12 IFNA8 PKNOX1 PCDH11X ZNF613 SGCB DCHS2 GP6 SPATA17 ELF2 TRH TFDP2 CHRFAM7A TRPC5 PGR GTF3C5 CNKSR2
CCDC144A DDX52 TSFM ERCC6L PAPOLB SH2D1A MAP7 ENOX2 GALNT11 VSNL1 BRDT PDE4D HOXD13 EPHA7 CDY1 MFAP3L CRISP2 SLC18A1 FBXO5 INSL6 ADAM2 ALKBH1 DRD4 ARHGAP19 TCP11
DENND1C TMEM156 TKTL1 SNAP25 BCR CYP2R1 IQSEC3 TNFSF11 ADPRH TMA16 SLC5A7 KLRC4 MED13L PARD6B CLCN2 CYP7A1 MSTN GLB1L2 STON1-GTF2A1L SLC25A30 ACOT7 ADGB PDZRN4 THAP3 ZAP70
ACTC1 GRK4 HUS1 BMP4 SPATA31C1 ERVMER34-1 PVR SP4 FOXD3 ZNF80 TMEM38B KCNA2 TAS2R13 TAAR2 HAND1 ADAMTS7 LGSN GRIN2D IL3RA TIGD6 FSCN3 OR11A1 WDR25 GABRA3 POU4F2
ASB4 OR52A1 GRM2 SPATA1 NKX2-5 IMPG1 IFNA2 ELOVL5 PAQR5 OR2F2 CENPC CT55 ADAM18 AFF3 NPPB ADAM11 SMR3A TRIM38 CAMKMT SSX2 POPDC2 ZNF492 MLNR KRT20 BPY2B
NTNG2 KRT36 PRELID3A SLC6A5 ADCYAP1R1 SMIM44 TIAM1 ELAVL2 ADRA1D LYRM9 STEEP1 ODAD2 GLRA3 LIMD2 ITGB1BP2 OR1D4 TESPA1 SETD1B PRRG3 LRBA UGT2B17 PHAF1 KMT2A PIGZ NPHP1
RUNDC3B INVS CBLL1 OR1G1 TRIM11 NYX SYT1 FN3K ASB7 RPL3L ACSL6 NFKB1 DDX4 LEFTY1 AFAP1 CST7 RAD54L TRAF6 TCEANC2 MROH9 CCDC169-SOHLH2 RFPL1 PRMT8 GRK1 ADAM21
SENP2 MTNR1B MPHOSPH9 SULT1E1 KDM5A AMFR CTNNAL1 PCNX1 KCND1 KLHL36 ALCAM MYH7B TCTN1 ATP8B3 CDK12 HID1 MAGEB2 SPICE1 TNN MBNL3 PTPN22 MAGED2 IFNA6 NPBWR2 GIPC2
POU3F1 RAPSN GABRQ AGA FAM204A RPS6KA1 COL18A1 PTPRT SLC8B1 TAS2R4 ACP6 CNTNAP3B DRD5 CNTLN NUDT19 CASQ1 GPR20 RAD51B RIPOR1 ANGEL2 TLR6 CHRM2 RPGR FHL5 YAF2
CRYGC WWOX TRMT9B ZBTB14 TAF7L CA10 TLL2 NRG2 CXCR1 ZNF764 BTN1A1 OR2F1 DIAPH3 AGTR2 PRDM4 H2BC11 NPIPB6 FGGY PRM2 GALP DCAF17 GIT2 KCNJ10 AMELX PIGA
OR1E1 GNG13 KCNE1 MAGEC1 UST ZNF442 TNFRSF1B IL26 ARID4A BCAN DOCK5 TTC12 CYSLTR2 AIRE CTDSP2 GAB2 GNRH1 GNAT3 SNAP91 MYF6 NECTIN3 POLR2A MIIP RIN3 TEC
ZNF391 RBMX2 SLC8A2 PRAME IL12RB2 TLL1 DMTF1 OR7A10 WASF2 C2CD2 MDM4 GCM1 CD5 PANK3 GSC2 COQ8B LRRC3 ALMS1 FIRRM MROH7 HOXC5 PARPBP PTPN2 MTARC2 DNAL4
ABCC5 PLEKHA4 SOX3 ANKS1B ARHGAP4 MGAM2 ARL4A CDH12 NRF1 PNKP CKMT2 CACNG2 SPA17 CENPQ LAMC3 PBOV1 RNF2 F2RL2 FGFR4 COL5A3 BTNL2 SDF2 BFSP2 TNFRSF4 FIP1L1
OR2J3 DCTN2 ZNF180 DKK2 SERF1A TRIM49B MYO3A TRDN TAS2R7 RADX ATP8A1 PRKCE LIN7A CTSO USP11 PDHA2 ANKRD34C SPACA1 PRX ATXN3 MEPE MAPK10 B4GALT6 CCL17 VPS33A
DGCR6L APPL2 CAPN11 MYT1L FAM193A RXFP3 NOX3 CCDC15 SOX14 PRDM13 JAK3 RFC5 ADCY10 DCUN1D4 PDE6C PIWIL1 ZSCAN2 ZNF81 IL4 OR10C1 GTPBP10 MATN2 LRRTM4 SARAF FAR2
BMAL1 PEX11A SLC5A12 GLRA2 OR2W1

Decreased expression (169):
PCNA, RPIA, ATF5, CCNB1, COTL1, NXT1, C1QBP, MMADHC, TMEM230, SNRPB2, S100A8, OAT, UFM1, COG7, ESF1, KRT8, TUBA4A, CNDP2, GOLT1B, DNAJA3, MFAP5, MAP2K1, ZWINT, PLK2, MT2A,
TMEM214, MAPK13, MT1X, CENPB, CYCS, CDKN1B, CTNND1, ENOPH1, GRN, ADI1, GDF15, DECR1, ITGAE, LAP3, TIMM10, PSMA5, FABP5, CCNB2, FKBP1C, DDX47, DERA, SECTM1, NME1, NPDC1, S100A14,
KRT14, PANK2, SNX5, MRTO4, FASTKD5, TKT, PMM2, THBS2, KRT7, PSMB5, PEPD, PLK1, MISP, CDS2, PSMA3, TIMM9, GNL3, MAPK6, ZNF706, MTHFD1, SH3BP4, NOL7, SLC25A46, TEX10, RMDN3,
FRMD4B, NOP10, MUC6, HOXB2, CXCL9, P2RX5, KLK5, SNRPB, ITPA, IFRD2, PCLAF, CSNK2B, STAM, OXA1L, CIAO2B, STXBP2, ASAP2, SLC7A5, PUF60, DDX1, LYRM4, RRP9, GTPBP8, DHRS7B, IDH3B,
LXN, POLR2I, GINS1, EPS8L2, PFN1, VAT1, SLC4A2, B3GNT3, CYB561D2, ZNF133, TMA7, POLR3E, MT1F, POMP, TSPAN4, BFAR, PSMD14, PSMC6, EMC7, DNM1L, DDX41, PARP2, KIF14, SPCS1, HNRNPC,
LZTS3, VDAC1, PXDC1, VPS4B, EMC6, UNC50, PDLIM2, NUP85, ARMC6, CALU, MKKS, TM9SF3, TM7SF3, KIZ, MAIP1, TXNDC9, NABP2, CD74, COX5A, RABGGTA, CCDC86, MCM6, MT1H, CLTB, DYNC1I2,
MPV17, MT1G, ZNF91, UCHL3, HACD3, ARHGAP9, YWHAE, TARBP1, SPG21, MTUS1, EIPR1, CFI, SOX9, PDIA6, VAC14, TFRC, BCL2L2, KANK1, CRNKL1

Gene set: CRCGN016_MCF10A.TP53.M_24H:F11
eugenol 33.49 um perturbation at 24 h in MCF10A.TP53.M (Carcinogenome)
